# MCF7_Alendronate sodium trihydrate_100nM_24h

Organism: Homo sapiens
Source: Harmonizome dataset Sci-Plex Drug Perturbation Signatures
Set type: drug perturbation
Association: gene-drug perturbation associations by differential expression of gene following drug perturbation
Measurement: gene expression by RNA-seq

Alendronate sodium trihydrate 100nM perturbation in MCF7 cell line at 24h timepoint (Sci-Plex)

Increased expression (500):
SCD, KRT8, KRT19, DSPP, HSPB1, FDPS, SQLE, GPRC5A, BCAS3, RPLP1, MRPL13, RPL28, RPS8, NPNT, DTNA, MVD, TENM3, RPL12, RPL18, KRT18, NCOA3, SGCG, RACK1, ZKSCAN1, RPS9,
HMGCS1, USP32, LDLR, MYH14, RPS2, CLTC, ENSA, RPS16, NEBL, SREBF2, RPL13A, RPL15, EVL, PDXK, INSIG1, TFF1, RPS18, S100A10, UBE2H, AHNAK, KRT80, FOXO3, NEMF, TANC2, RPS19,
DCDC2, XBP1, RIGI, SLC25A1, IDI1, SMIM14, CCSER1, NRCAM, PTPRF, BAZ2B, PTPRK, SPPL3, LMBR1, TACC2, RPL30, RPL35A, UBL4A, ATXN2, ERBB3, CUX1, BRWD1, BCAS1, PIP5K1A, SPTBN1, RPS6,
ELOVL6, IGF1R, SUN1, RPLP0, TPR, MACF1, VGLL4, SERINC5, PATJ, TNRC6B, FDFT1, RPS21, IQGAP1, NRP1, SLTM, TBL1XR1, UBC, TRIM56, BCAS4, RPL37A, ELF2, RPS5, KDM5B, OGA, PPM1D,
SYTL2, SOS2, UBR4, ZC3HAV1, UBR5, BICRAL, CDK19, DNM2, EEF1D, CNNM2, RPS29, RAD9A, ZNF33A, RPS24, RPL7A, MYOF, ERC2, HMGCR, ABCC5, TOP6BL, EIF2AK2, CHD6, NXNL2, MSMO1, ABHD18,
ALCAM, AKAP9, TRIO, NUP210L, TMED8, ATXN3, GOLM2, SQSTM1, ZBTB20, TMOD3, RERE, MXD4, LPIN1, ACLY, XIAP, ACSS2, UBE2B, CERCAM, RPL37, ZSWIM5, SLC7A2, RPL6, HIP1, SLC38A2, DST,
LGALS3, MRTFB, RPS3, EXOC6B, NAV1, TTC3, FHIT, NFATC2, PXDN, MLXIP, ANKIB1, ABR, YIPF4, CUTA, DEPTOR, TXNIP, GNGT1, LARP1, RPL31, GIPC1, MYO15B, MARCHF6, RPS20, PAWR, MIA3,
TUBA1A, CDPF1, RGS6, TTC17, EMB, CLU, TNRC6A, DNM1, HIVEP3, MCC, SPG11, TMBIM6, CACNG4, MAVS, SAE1, RPS6KA5, RSRP1, RNF115, EFR3A, MYO5A, ST6GALNAC2, GTF2IRD1, KMT2A, PEDS1, NRIP1,
NUFIP2, PRKCH, GRN, RPS15, ERG28, PIEZO1, MUC1, USP9X, RPL35, DYNC1H1, RGS12, BMPR2, TLK2, SYNRG, TM7SF2, KLF6, MYO9A, ACIN1, ZFP64, RDX, KYNU, ELOVL1, RPS27, FTL, RPL32,
RPL18A, PHACTR4, PHF21A, SFTPA2, ZNF430, ANKS1B, BAG3, FAM13B, GSN, RUFY1, OSBPL10, RPS7, CDV3, CLDN4, MARK3, DDX46, TRIP4, GNA13, TM9SF3, RALGAPA2, HBP1, RPS17, LRMDA, POGZ, ITPKC,
UBE2K, MCCC1, MARK2, CTCF, SLC35E1, GULP1, IREB2, HNRNPA3, PANK3, CCDC148, MUC16, RPS14, CYB5D2, DHCR24, HDGF, PSMD4, PSD3, MYO1D, RBM6, CYBA, NRBP1, BCAR3, RAB11FIP3, WDR44, KIF16B,
PRDX2, TACC1, STAU1, PIK3C2A, STAT1, DDIT4, HERC4, ASAP2, S100A14, COP1, PRSS8, WASF2, CREBBP, LTBP1, TMEM44, FLNB, NFE2L1, ZNF789, CERS4, GSTM3, ARRB1, COX6A1, BOK, GNS, TOM1L2,
CRYBG1, RNF213, UTRN, MBNL1, TMEM150C, RPLP2, MAP4K3, BASP1, CYFIP1, CPEB3, C14orf132, TAPBP, ITGB4, AGPAT3, CAMTA1, TBC1D17, RPS11, RHOA, WDR26, PHTF2, PCGF3, SCAPER, FLOT2, RPL27, PITPNC1,
AFF4, RYBP, FAM217B, ASXL2, TMPRSS4, RAB3GAP1, CCDC14, ARID4A, PRKCZ, TBCE, NUCB1, EGFL7, UBXN2A, APP, KLHL24, EP400, ATXN7, SRSF9, CCDC125, EFCAB14, RSL24D1, ABTB2, STK38, KCNK15, ITGA3,
WDFY1, PRUNE2, ZMYM5, DCAKD, AKR1A1, DNAH14, FTH1, LURAP1L, OGDH, PRMT2, ARID4B, WASHC2C, FYCO1, TGIF1, TXNRD1, LRRC58, GPR107, HDAC1, SOX4, HEATR5B, WASHC4, CFLAR, PTPRE, TCF7L1, ELP4,
ARTN, CLIC3, DIP2A, PACS1, FBXO28, MVK, CPA6, DENND4A, RAB2A, PTPN21, RNF10, RASSF8, GNA12, SPINT1, PLEC, ARPC1B, TAOK1, TMEM135, PPP2R5C, INTS12, POLK, ATP2B4, SPECC1, STAG2, TAGLN2,
CCNG2, UCP2, MYO1E, QPRT, PRKRIP1, GALC, UBR2, GPR137C, STAT3, SLC25A16, ANXA2, EHMT1, PCYOX1, ZNF91, UBE4B, UBAP2, RPL19, MGAT4B, INSR, UBE2E1, SSBP3, ZNFX1, GATAD2B, TRPC1, PMP22,
FNBP4, ZNF254, RPS15A, FRK, POLR3C, TRNAU1AP, WDR20, DBNDD1, PRRC2C, CALU, GATAD1, AK8, CACUL1, TTBK2, FLNA, TAOK3, ACAP2, RHOD, EZR, GOLGA2, RAB3D, KDELR1, TTC1, ZMYND11, CBX5,
MTPN, TMEM205, BICD2, DDB2, MUSK, ATP2A2, TRAK2, STC1, GOLPH3L, UBA52, CTPS2, PKN2, CDR2, MVP, C17orf67, PIK3IP1, SUPT6H, SLC2A13, ABLIM1, STX8, ANKRD12, PPP1R9A, KLF7, DDI2, WWP2,
TTC28, SPCS3, STAP2, PLXNA3, DNA2, DHRS7B, UQCC5, RPS12, KRIT1, BFAR, MTSS1, WDR82, STK4, RNF114, ZER1, RPL26, UBN2, DMD, SHROOM2, DFFA, MRPS11, PKP4, PCMTD1, ACTR10, TM9SF2

Decreased expression (500):
SULF2, GFRA1, ESR1, SEMA3C, THSD4, LRP1B, WWOX, TRIM37, JARID2, PKM, MKI67, ASH1L, FZR1, GREB1, SMYD3, PLCB1, BMP7, MED13, GPC6, SLC24A3, TPM4, LARGE1, ADAMTS19, MAST4, ZMYND8,
PARD6B, PPP3CA, BPTF, YWHAZ, B4GALT1, P4HB, NOS1AP, ZFHX3, TRPM7, ATAD2, TMEM164, EIF4G1, PUM2, CCND1, HS6ST3, TPM3, CTSD, PPM1E, MCM7, SLC39A6, ENO1, ZSWIM6, GAPDH, PTPRG, LRBA,
PTPRA, PRKDC, PIK3R1, PPFIA1, PRR11, THADA, PSMD6, WWC1, NR2F2, AMZ1, NOP58, RAB10, SPIDR, NEO1, MYH9, PCDH7, ACTG1, CKAP5, MALRD1, ZNRF1, TAC4, REPS1, VPS72, TCF7L2, UGDH,
AGR2, FGF13, PTK2, GRHL2, SIPA1L3, SND1, IGFBP5, NR6A1, ZNF609, POLR2A, SLC12A2, GSE1, PPM1H, PBX3, MED13L, KPNA2, CENPP, MPP2, NHSL1, CENPB, TOP1, MED12L, RBM39, PPP1R12A, SPOPL,
PARD3, VMP1, CDC27, SMC4, ACTN4, ADARB1, PSMD14, ANKRD17, TRPS1, WEE1, RTN4, CLDN7, SON, NSD1, DDX56, MAPKAP1, SMARCC1, TSEN2, ASPM, ZFAND6, DHDDS, JPT1, MIDEAS, ARID1B, SERPINA2,
ZHX3, SET, RUNX1, BRIP1, APOD, SIPA1L1, EPS8, CALCR, FRYL, ZFR, KIF20B, PDZRN3, TASOR2, LOC112694756, KDM2A, PSPC1, POLE2, XPO1, CALR, ANKS1A, HCFC1, EIF3H, PDE7A, TPD52L1, RPAP2,
AURKAIP1, XRCC5, DBF4, POTEF, PFN1, EIF4G3, TBC1D9, SHTN1, VPS13B, CMIP, CSDE1, DTNB, RANBP17, VCL, HUWE1, TPM1, TUG1, NCAPG2, GNAQ, RSRC1, HECW2, CUL3, NCOA2, CENPF, EPHA6,
ZNRF3, AP1G1, SDK1, SRPK1, RBFOX2, TNPO2, PRC1, AKAP1, PRKCE, FANCC, ABI2, EZH2, TRAPPC9, CLASP1, PHF14, MED27, INPP4B, REEP5, USP13, GMDS, ANLN, TIAM1, DNAJC11, RMND5B, RABEP1,
SCFD2, PSMA7, H3-3B, CD9, SLC25A21, CEP78, NAA15, FAF1, BTBD7, TSR1, SLC6A4, POLR1A, TMEM178B, TUBB, NASP, CNKSR3, DLG1, SMIM44, SOS1, BLTP2, TGFB2, UBB, APPBP2, ILF3, PRKAR1B,
BAZ1A, BSG, DICER1, ARID2, GPATCH2, CTNND2, FTSJ3, AKT1, TACC3, ARMC9, UVRAG, BRCA1, BRD2, ST8SIA4, USP37, TUBA1B, TEAD1, PLXDC2, HS3ST3A1, TLN1, SLMAP, KNL1, FCHSD2, PRCC, AOPEP,
DLC1, PI4KA, ADGRV1, RFWD3, PERP, SRSF4, KMT5B, ARHGAP11B, PICALM, ORC5, DIP2B, DPP7, SNRPB, MREG, ELAPOR1, WAC, NDUFAB1, SUCLG2, PTRH2, STRBP, MAPK14, ZNF407, SHISA9, PPDPF, THRB,
SVIL, COX6C, PACSIN2, PKIB, PTTG1IP, MTHFD1, BCAS2, TRAF3, SIK3, RHPN2, PPIB, EDC3, NCOA1, RALGPS2, LSG1, SF3B2, WDR43, ZNF652, RAB11FIP1, DEK, OST4, CMC2, KDELR2, NPDC1, HSP90B1,
MGAT5, PSMD12, LIN9, CERS6, IRAK1, USP3, BRI3BP, SKA2, TAF3, MACROD2, PUS7, UGGT2, LRIG1, NELFB, ITFG1, DNAJC1, TSG101, ZNF148, TXN2, ASAP1, SH3RF1, PRIM2, FBXW7, ZMYM2, SSH2,
KPNA1, AFG2A, CHCHD3, SPINT2, CHD1, TRIM33, MICU2, SSR1, CSTPP1, CNOT2, TMED3, CEP350, RPL3, MTA3, PPP1R12B, HAT1, HM13, TNRC18, MRPS25, SPATA7, PTBP1, FRS2, TAF2, DENND1A, NHERF1,
SLC1A5, ZMPSTE24, TLK1, HECTD1, EIPR1, CALM1, CCT3, ATP6V0E1, XXYLT1, PRPF40A, PAK4, EEA1, ADAMTS17, HNRNPAB, NUDC, SAPCD2, LARP4, H2AZ2, PARP1, ZNF217, HADHA, SNRNP200, INTS2, TNPO3, UTP20,
SFXN1, MBNL3, TTLL10, SRSF2, ATF6, ANKRD28, PCNT, USP34, EIF3B, CHD3, HACD2, PTBP2, SLC25A25, CBX4, LMAN2, LMNB1, SMG1, VPS13D, THOC2, SMARCA2, FOXJ3, HDLBP, CUEDC1, ANAPC11, MPP7,
MRFAP1, LIMS1, HMGB1, CMBL, CD151, GNB1, SMARCA4, XPC, PHB1, MEIS1, BRAF, MORF4L1, INO80, GTPBP4, AAGAB, RBL1, FGF12, RBM8A, DAAM1, PRKAR2A, CENPE, ANGEL1, FUS, CCNF, DNMBP,
STK24, PDCD4, SPOP, IL4R, KIAA0586, H2AJ, NCOA6, VRK1, MRTO4, CELSR1, ZNF710, DHX9, GDE1, PPP6R3, TTC27, SERF2, CHRNA5, DYM, NIBAN2, EMP2, DTYMK, KBTBD2, ZNF146, SLC35B1, COG8,
FERMT2, SNX17, C9orf78, SARS2, GABPB1, PLOD2, LPP, EEF2, ADAM10, RTF2, PPP1CA, STC2, IGFBP4, MTHFD1L, PTPN3, FRAS1, H1-10, FUCA2, ZNF703, EEIG1, GPD1L, ADGRL1, FBXO11, CMSS1, TRIP11,
BIRC6, LAMP1, GNA14, TRAPPC10, DIAPH1, RCC1, SERBP1, PARN, LRCH1, UBE2M, UBE3A, CGGBP1, MYDGF, DCPH1, AMBRA1, PARD3B, TULP4, OLA1, RHEB, ATP6AP1, ZNF367, PCMT1, MESD, RHBDF2, ECT2
